# CPC013 MCF7 24H-BRD-K42687792-10.0

Organism: Homo sapiens
Source: Enrichr library LINCS L1000 Chem Pert
Set type: genes differentially expressed after treatment with a drug or compound
Resource: https://clue.io/

Up-regulated or higher (46):
- AAK1 (AP2 associated kinase 1)
- ABCC3 (ATP binding cassette subfamily C member 3)
- ADAP1 (ArfGAP with dual PH domains 1)
- ALDH9A1 (aldehyde dehydrogenase 9 family member A1)
- ALDOA (aldolase, fructose-bisphosphate A)
- APOA1 (apolipoprotein A1)
- ARAP2 (ArfGAP with RhoGAP domain, ankyrin repeat and PH domain 2)
- ASMT (acetylserotonin O-methyltransferase)
- ATP6V0C (ATPase H+ transporting V0 subunit c)
- ATP6V0E1 (ATPase H+ transporting V0 subunit e1)
- ATXN7L1 (ataxin 7 like 1)
- AURKA (aurora kinase A)
- BAZ2A (bromodomain adjacent to zinc finger domain 2A)
- BNC2 (basonuclin zinc finger protein 2)
- BTN3A2 (butyrophilin subfamily 3 member A2)
- C6orf15 (chromosome 6 open reading frame 15)
- CAND1 (cullin associated and neddylation dissociated 1)
- CLEC1B (C-type lectin domain family 1 member B)
- CLINT1 (clathrin interactor 1)
- COL10A1 (collagen type X alpha 1 chain)
- COL11A1 (collagen type XI alpha 1 chain)
- DNTTIP2 (deoxynucleotidyltransferase terminal interacting protein 2)
- DSP (desmoplakin)
- EIF4B (eukaryotic translation initiation factor 4B)
- ELK4 (ETS transcription factor ELK4)
- FBXO11 (F-box protein 11)
- GNL3L (G protein nucleolar 3 like)
- HNRNPF (heterogeneous nuclear ribonucleoprotein F)
- ITGB3 (integrin subunit beta 3)
- KBTBD11 (kelch repeat and BTB domain containing 11)
- LINC00115 (long independently transcribed non-coding RNA 115)
- MAPKBP1 (mitogen-activated protein kinase binding protein 1)
- NET1 (neuroepithelial cell transforming 1)
- NOC2L (NOC2 like nucleolar associated transcriptional repressor)
- NPRL3 (NPR3 like, GATOR1 complex subunit)
- NR0B1 (nuclear receptor subfamily 0 group B member 1)
- NR0B2 (nuclear receptor subfamily 0 group B member 2)
- PMVK (phosphomevalonate kinase)
- PPAN (peter pan homolog)
- PSRC1 (proline and serine rich coiled-coil 1)
- QTGAL (queuosine-tRNA galactosyltransferase)
- RAP2A (RAP2A, member of RAS oncogene family)
- RPAP1 (RNA polymerase II associated protein 1)
- USP14 (ubiquitin specific peptidase 14)
- ZNF451 (zinc finger protein 451)
- ZNF493 (zinc finger protein 493)

Down-regulated or lower (52):
ATP5PO ADSS2 SOCS2 PRKACA ANXA2P1 HFE CCT2 ITCH CDC14A TAX1BP1 ARSJ OXA1L GABRQ CCL18 CASP2 ZNF132 DNAJC6 DMP1 ANXA7 TMEM109 DLEC1 ABCG1 CD7 HNRNPA3 ANO10
TXNL4B CACNA1I CISD1 FAM149A TGM3 ITGB3BP BCAR3 DDR2 BECN1 FUBP1 UBE3C DLGAP1 BCL7A IL17RC FAM163A FGF18 ABCG4 CGREF1 EIF1 EXT2 MTCL1 BMP3 SLF2 DSCR4 DUSP4
CFLAR WNT7A
